Organism: Mus musculus
Source: Enrichr library RNAseq Automatic GEO Signatures Mouse
Set type: genes differentially expressed between conditions of a GEO RNA-seq study

Up-regulated or higher (250):
9930012K11Rik, Abhd13, Abl2, Acbd7, Actr3, Adamtsl1, Adgrg1, Ahdc1, Ak3, Angpt2, Ankrd27, Anp32b, Ap1ar, Ap1g1, Arfgef1, Arl14epl, Arln, Atp2b4, Atp5mj, B4galt6, Baz2a, Bhlhe41, Bicd2, Brpf1, Cacng7,
Cadps2, Camsap1, Carmil1, Ccr3, Cdc23, Cdc40, Cdr2, Cebpg, Cela2a, Cfap20dc, Chd6, Chmp3, Ciapin1, Cks2, Cmas, Cops9, Cox6b2, Cox7a2, Coxfa4, Coxfa4l2, Ctag2l1, Ctnna1, Ctnna2, Ctnnd1, CYHR1,
Cyp4a14, Cypt12, Cyth1, Dbi, Dcaf1, Dclk2, Decr2, Defb25, Deptor, Dip2c, Dock10, Dsc3, Dux, Duxf3, Dynll1, Echdc1, Eef1e1, Eif2ak4, Eif2b3, Ep400, Ephb6, Eps8, Ern1, Fbxo28, Fgf18,
Fkbp5, Fnbp1l, Foxj3, Frmd8, Fto, G3bp2, Gcm2, Ggta1, Gltp, Gm10230, Gm11225, Gm15544, Gm17026, Gm18701, GM20721, Gm28438, Gm43064, Gm5113, Gm8186, Gm8869, Gnrh1, Golgb1, Gtf3c2, Herc2, Hhex,
Hltf, Ica1l, Iglc3, Ilrun, Itprid2, Jak1, Jakmip3, Kdm2b, Kif5c, Lars2, Lhx8, Limd1, Lpin2, Lrrfip2, Lsm7, Map2k1, Gckr, Mast2, Mbd5, Mbnl1, Mcph1, Med15, Micos10, Mief1, Mpdz,
Mpped2, Mrps21, mt-Atp6, mt-Co2, mt-Co3, Mtus1, Muc16, Myl12b, Myo1c, Myo1h, Myom2, Nf2, Nln, Nsmce1, Nup214, Nup50, Nyap2, Omt2a, Omt2b, Or7g29, Paip2b, Pate14, Peli2, Phf14, Phlpp1,
Phyhipl, Picalm, Pigo, Pithd1, Pak1, Pknox2, Plxnc1, Pola2, Pop5, Ppp1r10, Ppp4r1, Pramel44, Pramel46, Prim2, Prpf31, Prr14l, Prune1, Ptdss1, Ptpdc1, Ptpn21, Rab36, Rab39b, Rad23b, Rassf5, Rhpn2,
Rin3, Rnf115, Rnf185, Rnf187, Rnf214, RP23-112I20.5, Rpa3, Rps27l, Rspo2, Rubcnl, Scaf4, Sec11a, Sec31a, Sema3d, Septin3, Sf3b3, Shh, Sidt2, Skap1, Slc25a16, Slc25a30, Slc37a3, Slc44a3, Slco3a1, Slit3,
Smco2, Smim11, Smim8, Snph, Snrpe, Snrpg, Snx18, Snx25, Spag1, Speer1a, Spire2, Srsf11, Ss18l1, Stard13, Stard7, Stau2, Steap2, Stx6, Svip, Tac2, Tacc2, Tafa2, Tcea3, Tent2, Tent5c,
Tfdp2, Tmem248, Tmsb15b1, Tmsb15b2, Tns2, Trak1, Tram2, Trappc1, Tsnax, Ube3d, Ubl5, Ubp1, Ubqln1, Uqcrh, Usp27x, Wasf3, Wfdc1, Ybx3, Yipf2, Zbed3, Zbed6, Zfp260, Zfp598, Zfp606, Zhx3

Down-regulated or lower (250):
1700013H16Rik AC164084.1 Actb Alx1 Arf5 Arglu1 Ascl2 Atf7ip2 Atp6v1d Avpi1 Bcap29 Bmyc Brdt Catsper2 Cbx3 Ccdc12 Ccdc160 Ccnb1ip1 Ccne2 Cct5 Cd24a Cdca3 Cdyl2 Celf4 Cenpl
Cenpm Cenpq Cenpu Cfl1 Cggbp1 Chchd10 Cited1 Ckb Clmb Cnbp Cnep1r1 Cnn1 Cops4 Crygs Ctsa Ctsl Cysrt1 Dcaf13 Dctd Defb23 Dennd10 Dipk1a Dkkl1 Dlgap4 Dnajb1
Dppa4 Dram2 Eif1a Eif2s1 Elovl4 Emg1 Epcam Exd2 Fastkd2 Fbxo5 Fdft1 Fkbp6 Fxyd5 G2e3 Ghitm Gm10163 Gm10668 Gm11543 Gm12918 Gm21940 Gm29013 Gm3604 Gm4353 Gm4366 Gm4513
Gm45140 Gm4526 Gm4565 Gm5435 Gm6882 Gm6902 Gm7181 Gm9 Gm9113 Gpha2 Gps2 Gpx1 Gpx4 Gstt1 Gtf2a1 Hagh Hapstr1 Haus3 Hcrt Hes2 HIST1H2AP Hmga1b Hmgb1 Hmgb3 Hormad1
Hoxd10 Igfbp5 Imp4 Ing3 Insig1 Ints6l Itga9 Itgb5 Jazf1 Kcnip2 Kdelr2 Khsrp Klf17 Klhl9 Kpna2rt Krt18 Lipo3 Lrrc17 Lrrc43 Ly6k Manf Mark2 Mcu Meiosin Metap1
Mis18a Mpzl3 Mrfap1 Mrpl4 Mrpl40 Musk Myb Myh9 Ncbp2as2 Nlgn1 Nob1 Nudt3 Nup37 Nup98 Nxt1 Oaz1 Obox4-ps12 Obox4-ps19 Obox4-ps20 Obox4-ps21 Obox4-ps27 Obox4-ps28 Obox6 Obox8 Oog3
Oser1 Ostf1 Otulinl Paip1 Pcgf5 Pdrg1 Pdxdc1 Pdxk Pgrmc1 Pim1 Ppp1ca Pramel55 Prdx6 Prl8a2 Prpf38a Prps1 Try4 Prtn3 Psmc3ip Psmc6 Psmd4 Ptp4a2 Ptprs Rab44 Rbm12b2
Rgl2 Rmnd1 Rpl13 Rpl6 Rpl7 Rps10 Rsl1d1 Rsl24d1 Rsrc2 Sall4 Sar1a Sds Sc5d Scd1 Sebox Selenoi Septin2 Spic Sertad1 Sertad3 Sesn2 Set Setdb2 Sfn Sgpp1
Sh3rf1 Skil Skp1 Sms-ps Snrpc Sod1 Spopfm3 Spry2 Srfbp1 St13 Steap1 Stip1 Sumo2 Taf6 Tagln2 Tank Tmco5b Tmem134 Tmem59 Tmf1 Tnfrsf12a Tomm5 Tpt1-ps3 Trim43a Trim60
Trmt10c Tspyl1 Ube2a Ube2f Ubtfl1 Upf1 Usp17le Vmn1r-ps73 Wapl Wdr18 Xylb Ythdf2 Ywhaq Ywhaz Zc4h2 Zfp352 Zfp367 Zfp36l2 Zfp386 Zfp54 Zfp599 Zfp791 Zfp97 Zfp979 Zfp980

Set: Loaded Embryo 2-Cell Zgw GSE85477 1
Study: GSE85477
